Organism: Homo sapiens
Source: Harmonizome dataset NIBR DRUG-seq U2OS MoA Box Gene Expression Profiles
Set type: drug perturbation
Association: gene-drug perturbation associations by differential expression of gene following drug perturbation
Measurement: gene expression by RNA-seq

Increased expression (6):
- MT2A (metallothionein 2A)
- DHRS2 (dehydrogenase/reductase 2)
- HRNR (hornerin)
- RPL14 (ribosomal protein L14)
- RPS2 (ribosomal protein S2)
- RPS28 (ribosomal protein S28)

Decreased expression (25):
SSC4D, SERPINH1, CRYAB, CXCL14, MFAP2, MAGED1, EDN2, UBE2C, OLFML3, VPS28, UBC, RABAC1, PDLIM1, PHGDH, TUBB, MAB21L4, DIPK1B, RPL18, SLC33A2, HSPB1, UNC13D, TMSB4X, FZD2, NUDT8, MXD3

Set: AA-99-PN83_1uM
Dose=1uM, 4-[[(7~{r})-8-Cyclopentyl-7-Ethyl-5-Methyl-6-Oxidanylidene-7~{h}-Pteridin-2-Yl]-Methyl-Amino]-3-Methoxy-~{n}-(1-Methylpiperidin-4-Yl)benzamide (Novartis, 118288050)
Link: https://pubchem.ncbi.nlm.nih.gov/compound/118288050
